Gene list: SERPINE2
Organism: Homo sapiens
Source: Harmonizome dataset CM4AI KOLF21J CRISPRi Gene Perturbation Atlas
Set type: gene perturbation
Association: gene-gene perturbation associations by differential expression of gene A following perturbation of gene B
Measurement: gene expression by RNA-seq
serpin peptidase inhibitor, clade E (nexin, plasminogen activator inhibitor type 1), member 2. This gene encodes a member of the serpin family of proteins, a group of proteins that inhibit serine proteases. Thrombin, urokinase, plasmin and trypsin are among the proteases that this family member can inhibit. This gene is a susceptibility gene for chronic obstructive pulmonary disease and for emphysema. Alternative splicing results in multiple transcript variants. [provided by RefSeq, Aug 2012] (NCBI Entrez Gene Database, 5270)

Increased expression (266):
PADI1, MEIKIN, HAO2, HOPX, ZBTB16, PADI2, TRPA1, ZFP57, ZBTB42, ARSI, GABRR3, SLC4A10, KIF19, HLA-DMB, ZNF843, AKR7L, FCER1G, SMIM31, RNF222, CCDC152, MMRN1, KLF1, EFCAB5, ASB18, DAZAP1,
UMOD, OR10A2, OSR2, PKD1L1, ARHGEF5, ADAMTS2, NPM1, SLC26A1, PPBP, MYO16, CYP2E1, PRMT1, CASP9, TNNI1, GJA10, TMEM171, PCDH8, MS4A18, TTLL2, C8orf74, SPINK13, CYP27B1, SP3, ETV1, CHRNB3,
ITIH4, F7, HAS1, RGL4, GJB5, SHC2, FFAR4, MTTP, FETUB, GFAP, LILRB3, KDM6A, ALPK2, NRROS, HAND1, DRC5, FMO2, TMPRSS4, IFIT1B, UGT1A10, ADRB1, PROC, PELI3, TTR, C10orf53,
FCMR, TSPAN1, CXCL13, ROPN1B, UNC93A, IRF2-DT, C17orf114, MDFIC2, SMIM45, CPHXL, SEPTIN12, MAJIN, CFAP107, ZNF723, PLPP5, GOLGA6L7, FAM107A, MOV10L1, ATP9A, ZNF91, HBA2, SPMAP2L, PUF60, SBK2, COL4A3,
BTN3A1, ENPP6, CFAP74, ALB, PEX3, PCDHB11, TUBA3E, LRRC71, PABPC1L2B, AR, DMXL2, SLCO4A1, TPTE, AWAT1, TLR1, ZNF575, OR2AT4, EDAR, ARID3C, POTEJ, TMEM169, SYNGR4, CASS4, SPHKAP, GSTA2,
PCDHGB5, PCDHGB1, DMRT1, ACAA1, VAV1, TMEM33, JPH2, OR4D1, NUTM2B, CTSS, C9orf57, GPR62, GPR61, AGR2, ERICH2, AMN, CT55, GOLGA6B, NPFFR1, KLK7, FBXO40, SLC6A12, P2RY13, NUPR1, COX6A2,
DHX15, GLOD5, ANKRD61, TUBA8, LCT, AMIGO1, CST5, GPR12, ARL13A, ITGB6, HHATL, XK, PXT1, TIE1, LPA, IL17D, GSDMA, GOLGA8H, MB, BTNL8, PGM5, HEPACAM, SEZ6L, NEUROD2, ITPKA,
CLCF1, PHOX2A, BLOC1S5, BTBD17, TMEM184A, WFDC13, CFI, CD3E, SYT5, TTC29, IGIP, CD84, ORM1, GCM1, AKR7A3, SOSTDC1, COL22A1, SLC5A5, GH1, PIK3R6, REEP1, TSPAN19, IFNE, TMPRSS12, IL10RA,
C10orf105, GRAPL, SERPINB4, ERVV-1, ERVV-2, SART3, GPAA1, C6orf89, UBE2S, ZNF354A, PPP1R9B, APLN, GJC2, GABRR1, PCDHB2, FRMPD4, USP35, TAF2, GGACT, MARCHF5, ACVR1C, FLT3LG, FAM50A, SPOCK2, CLSTN3,
DHX58, LASP1, ATF5, LLPH, CNEP1R1, MDM4, UBE2N, CHID1, NOSIP, TTL, FNDC3B, ZBED1, SYT1, KIF1C, VCL, PLEKHO1, SCN5A, BCL2L13, TMTC3, RUBCN, TEAD4, ZNF616, TULP2, BMPR1B, SMC3,
CENATAC, STXBP4, TDRKH, FKBP4, GOLGB1, CD72, HDHD2, SLC24A2, ZNF205, TMEM256, EIF5, AKAP5, TAOK3, ZNF772, AHCTF1, ATE1

Decreased expression (114):
- ILDR2 (immunoglobulin like domain containing receptor 2)
- LGALS3 (galectin 3)
- DCDC2 (doublecortin domain containing 2)
- ZNF430 (zinc finger protein 430)
- TMEM154 (transmembrane protein 154)
- PCDHB14 (protocadherin beta 14)
- CTSC (cathepsin C)
- SLC2A7 (solute carrier family 2 member 7)
- KIAA2012 (KIAA2012)
- PRMT2IP (PRMT2 interacting protein)
- MAN1B1 (mannosidase alpha class 1B member 1)
- OR2AG2 (olfactory receptor family 2 subfamily AG member 2)
- JAML (junction adhesion molecule like)
- NT5E (5'-nucleotidase ecto)
- SPAG6 (sperm associated antigen 6)
- WAS (WASP actin nucleation promoting factor)
- ST8SIA6 (ST8 alpha-N-acetyl-neuraminide alpha-2,8-sialyltransferase 6)
- ZNF396 (zinc finger protein 396)
- ZNF398 (zinc finger protein 398)
- GPRC5A (G protein-coupled receptor class C group 5 member A)
- AGTPBP1 (ATP/GTP binding carboxypeptidase 1)
- CABLES1 (Cdk5 and Abl enzyme substrate 1)
- WDCP (WD repeat and coiled coil containing)
- ILRUN (inflammation and lipid regulator with UBA-like and NBR1-like domains)
- SRPRA (SRP receptor subunit alpha)
- C1QTNF7 (C1q and TNF related 7)
- IRF4 (interferon regulatory factor 4)
- FIG4 (FIG4 phosphoinositide 5-phosphatase)
- ZNF431 (zinc finger protein 431)
- IFITM2 (interferon induced transmembrane protein 2)
- KLK1 (kallikrein 1)
- HOMER1 (homer scaffold protein 1)
- DCAF4L1 (DDB1 and CUL4 associated factor 4 like 1)
- DCBLD1 (discoidin, CUB and LCCL domain containing 1)
- HGD (homogentisate 1,2-dioxygenase)
- PPP1R1B (protein phosphatase 1 regulatory inhibitor subunit 1B)
- DRICH1 (aspartate rich 1)
- PPP1R3C (protein phosphatase 1 regulatory subunit 3C)
- AQP4 (aquaporin 4)
- ROR1 (ROR family WNT receptor 1)
- OCRL (OCRL inositol polyphosphate-5-phosphatase)
- CREB3L2 (cAMP responsive element binding protein 3 like 2)
- ALAS1 (5'-aminolevulinate synthase 1)
- HCK (HCK proto-oncogene, Src family tyrosine kinase)
- APOB (apolipoprotein B)
- TSR2 (TSR2 ribosome maturation factor)
- UFSP1 (UFM1 specific peptidase 1)
- NRN1L (neuritin 1 like)
- GPRC6A (G protein-coupled receptor class C group 6 member A)
- AMH (anti-Mullerian hormone)
- IRF2BPL (interferon regulatory factor 2 binding protein like)
- CFAP47 (cilia and flagella associated protein 47)
- ZNF213 (zinc finger protein 213)
- FZD9 (frizzled class receptor 9)
- BATF2 (basic leucine zipper ATF-like transcription factor 2)
- PKIB (cAMP-dependent protein kinase inhibitor beta)
- MEIS3 (Meis homeobox 3)
- C1QTNF12 (C1q and TNF related 12)
- STX19 (syntaxin 19)
- TGFBI (transforming growth factor beta induced)
- AMPD2 (adenosine monophosphate deaminase 2)
- PHF1 (PHD finger protein 1)
- ZNG1F (Zn regulated GTPase metalloprotein activator 1F)
- SRSF1 (serine and arginine rich splicing factor 1)
- BAG1 (BAG cochaperone 1)
- SYDE1 (synapse defective Rho GTPase activating protein 1)
- VPS35 (VPS35 retromer complex component)
- POLQ (DNA polymerase theta)
- STAC3 (SH3 and cysteine rich domain 3)
- CYB561D1 (cytochrome b561 family member D1)
- TRIM5 (tripartite motif containing 5)
- CNOT1 (CCR4-NOT transcription complex subunit 1)
- SPDYE10 (speedy/RINGO cell cycle regulator family member E10)
- DNAJC8 (DnaJ heat shock protein family (Hsp40) member C8)
- BRD3OS (BRD3 opposite strand)
- PEDS1 (plasmanylethanolamine desaturase 1)
- TUBGCP6 (tubulin gamma complex component 6)
- HK1 (hexokinase 1)
- SERPINE2 (serpin family E member 2)
- EVI5 (ecotropic viral integration site 5)
- NSG1 (neuronal vesicle trafficking associated 1)
- SETD1B (SET domain containing 1B, histone lysine methyltransferase)
- KICS2 (KICSTOR subunit 2)
- FCHO1 (FCH and mu domain containing endocytic adaptor 1)
- WSB1 (WD repeat and SOCS box containing 1)
- AKAP8L (A-kinase anchoring protein 8 like)
- BOK (BCL2 family apoptosis regulator BOK)
- SPON1 (spondin 1)
- CSNK1E (casein kinase 1 epsilon)
- SSUH2 (ssu-2 homolog)
- KCNE5 (potassium voltage-gated channel subfamily E regulatory subunit 5)
- UBA3 (ubiquitin like modifier activating enzyme 3)
- DNM1L (dynamin 1L)
- SMIM10L1 (small integral membrane protein 10 like 1)
- ARRDC4 (arrestin domain containing 4)
- HM13 (histocompatibility minor 13)
- MYO18A (myosin XVIIIA)
- RHOT2 (ras homolog family member T2)
- ZNF138 (zinc finger protein 138)
- NGRN (neugrin, neurite outgrowth associated)
- SUPT3H (SPT3 homolog, SAGA and STAGA complex component)
- GADD45A (growth arrest and DNA damage inducible alpha)
- WIPI2 (WD repeat domain, phosphoinositide interacting 2)
- RAB27B (RAB27B, member RAS oncogene family)
- H2BC17 (H2B clustered histone 17)
- TCF24 (transcription factor 24)
- CRACDL (CRACD like)
- ZNF334 (zinc finger protein 334)
- TIGD6 (tigger transposable element derived 6)
- ALS2CL (ALS2 C-terminal like)
- DCUN1D2 (defective in cullin neddylation 1 domain containing 2)
- GINS4 (GINS complex subunit 4)
- RPL28 (ribosomal protein L28)
- PYCR2 (pyrroline-5-carboxylate reductase 2)
